E2F2
Homo sapiens, Harmonizome dataset CM4AI KOLF21J CRISPRi Gene Perturbation Atlas

E2F transcription factor 2. The protein encoded by this gene is a member of the E2F family of transcription factors. The E2F family plays a crucial role in the control of cell cycle and action of tumor suppressor proteins and is also a target of the transforming proteins of small DNA tumor viruses. The E2F proteins contain several evolutionally conserved domains found in most members of the family. These domains include a DNA binding domain, a dimerization domain which determines interaction with the differentiation regulated transcription factor proteins (DP), a transactivation domain enriched in acidic amino acids, and a tumor suppressor protein association domain which is embedded within the transactivation domain. This protein and another 2 members, E2F1 and E2F3, have an additional cyclin binding domain. This protein binds specifically to retinoblastoma protein pRB in a cell-cycle dependent manner, and it exhibits overall 46% amino acid identity to E2F1. [provided by RefSeq, Jul 2008] (NCBI Entrez Gene Database, 1870)

Set type: gene perturbation
Association: gene-gene perturbation associations by differential expression of gene A following perturbation of gene B
Measurement: gene expression by RNA-seq

Increased expression (278):
TRIM74, ANKK1, SHE, NPIPA3, LRRC63, SLC37A2, LTB, BMP3, ASGR2, NDP, NMUR2, PCDHGC4, PCDHGC3, PTH, OOSP1, PTGFR, PTGER2, ZNF556, C2orf80, FSCN2, TMEM115, TMEM71, UMODL1, SLC22A9, HES2,
STEAP4, GCSAM, POPDC2, CLNK, TTR, ANXA8, FABP12, TGM3, TTC36, RGPD5, TREX2, CACNG3, ZBBX, SLC22A8, ALDH8A1, FGF7, BTBD18, UBE2QL1, KL, GALP, DYNLRB2, VPREB3, NRGN, CLCNKA, ERAS,
FGF21, PRB2, CDH5, GPR162, ZNF441, RXFP2, LIPH, CLEC3A, IZUMO4, COBL, ACTL10, COX7A1, PLCXD3, PRB1, SLC22A11, SLC22A16, COL19A1, NTRK2, PLVAP, NDRG1, AGTR1, HDC, OR8A1, LDHAL6A, RSPH6A,
PEAR1, OR10A2, APLN, CDSN, SLC16A6, ATP2B3, GPR26, BLNK, IL1R1, TRIM72, C1QL2, IAPP, MGAM2, CATSPER3, PCDHB8, CATSPERD, CXCL14, PKP1, HES7, SSTR1, NCF1, PNMA5, TRIM73, GRAP2, ISLR,
C8G, SPEF1, MESP1, ITGB7, EPHA5, RBM20, PDCD1LG2, AGAP2, PRPH2, PRSS33, ZNF593OS, HLA-DQA1, LENEP, MEIOSIN, CHI3L1, COL17A1, KISS1, MYMK, SMIM35, H3-7, EGR2, MDFIC2, SPATA9, OTOP2, PENK,
PCDHAC1, PCDHAC2, PPP1R27, WNT4, LRRN4, TEX29, MB, GALNTL5, UPK1B, CFP, PLA2G2C, CITED1, DRC5, INCA1, DAW1, NCR3, SLC38A8, BCL2L15, IFI35, SH2D1B, QRFP, CCNI2, C1orf232, CFI, P2RY13,
ANKRD2, FIGLA, ZMYND15, GPR50, SMYD1, DES, SELE, RPA4, KRT2, IL17REL, IER5L, VGLL2, TRPC7, EPN3, PLN, PATE1, DDX4, SIM1, CXCL13, CLCA4, TBC1D28, TBC1D21, ZNF132, ABCG8, NOX1,
PCP2, CHCT1, H2BW1, TREH, FIBIN, C2CD4A, CRYBB3, AQP6, ACSF3, SERPINB11, JAML, SCGB1A1, GRIN1, NLRC3, KCNA6, NPPC, C1QTNF12, MUSTN1, COL18A1, TLL2, DNAI1, MAP4K5, MEGF10, RDH12, CASTOR1,
C19orf44, XKR5, TIMM17A, PKIG, RBM12, POFUT4, CLOCK, GNB2, FZD7, MB21D2, LRIG3, SLC30A9, ZNF146, MED21, MEGF11, DHX9, AKT3, DBN1, IRAG1, KLF8, C16orf86, POU3F4, PLCZ1, SUSD2, PRDM6,
PTGDR, GC, OPLAH, PCDH19, INSL3, BTLA, RASA4B, SPMIP2, MYOCOS, NOTO, FAM78A, EXOSC6, ABHD17A, ATP11C, FANK1, DDAH1, RIGI, ZNF738, HOOK3, STXBP6, TEF, GCH1, NAIP, TMEM184B, CEMIP,
UGP2, STAM, EMSY, ZFP91, GCLM, CS, NOL10, POLDIP3, TANGO6, VAMP2, FBXL7, OSBPL10, PTDSS2, TMEM245, C12orf75, RNF40, GNB1L, ST3GAL6, H2AC21, CAPS2, SDHC, ZNF234, APOOL, TCEA1, NET1,
ZNF613, PDE8A, ALG14

Decreased expression (139):
FRG2C, DCAF12L2, HPX, HSPA12B, RPS21-DT, CSMD3, TECTA, MARCKS, APOB, CD48, CCDC13, RPS17, CDNF, PCDHA5, LDHD, BATF2, ENPP6, LURAP1L, CD52, HTR1E, ABO, GPX2, TRMO, TEDC1, SMIM41,
SPON2, ERFE, ZPBP, SYT15B, ALX3, LTBR, CD70, SIAH3, MAGEA4, KLB, TNFAIP3, KLLN, MYLK4, RPL7L1, CRYL1, UBE2A, YJU2B, POLD1, OGDHL, TMEM200C, PEBP1, RPLP2, CLDN20, FMO5, HIPK2,
CRTC2, OSGIN2, ZMYND11, SNRPD3, EFNA3, CAV2, PTCHD4, ATP5MC3, CNGA1, RPL18A, MXRA8, POU2AF3, TSSC4, METAP2, MAT2A, USP2, MRPL43, UBE2L6, IL11, ACSL6, PPP1R3D, GDPGP1, ACSS1, H3C1, ANKRD7,
CNNM1, UNC50, LOC730098, GPM6A, GATB, ID4, GRHPR, SPAG5, RPL34, PRKRA, SCOC, RPL23, H2AC13, ZNF623, H2BC4, SALL4, PPL, GRK2, IGFBP5, AS3MT, SKIDA1, FGD3, ART3, PARP9, SMCO4,
JTB, RPS10, HHIPL1, MTCH2, MAP3K3, HEBP1, TMX1, N4BP2L2, COPS6, GRAMD2B, PIDD1, CTNND1, NTS, ATP5F1E, RPL36, SAP18, ZNF551, C3, CBL, C19orf81, FBXL2, USP31, NUAK2, TUBD1, DMXL1,
JPT1, SPAG1, CBX3, ZMAT2, MTDH, HJV, ASMTL, TMEM147, APEX2, CCT3, PIP4K2B, SUGCT, ELAC2, SEC11A
